Organism: Homo sapiens
Source: Harmonizome dataset Carcinogenome Chemical Perturbation Carcinogenicity Signatures
Set type: small molecule perturbation
Association: gene-small molecule perturbation associations by differential expression of gene following small molecule perturbation
Measurement: gene expression by L1000 assay

Increased expression (40):
AMDHD2, TGFBR2, EPN2, BAMBI, GPATCH8, GPR20, TIMM22, SSTR5, MYH13, HIC1, FLT3LG, PLEKHJ1, PDE3A, HOXA6, MAPK4, STK10, SLC25A13, FGF8, NMUR1, YTHDF1, CBARP, GFOD1, XPO4, FBXO24, MBNL3,
MTMR12, PCDHGA11, FBXO11, DUSP4, SPATA31C1, ACE, LRRC37A3, FSCN2, PVR, USP36, HAS2, LHX5, PIWIL1, TNFSF12, IER3

Decreased expression (21):
RGS2, CDK4, PPIC, TXNDC9, GADD45B, CREG1, BASP1, TSPAN31, OXA1L, PIK3C2B, METTL1, CLPX, EIF5B, TSC22D3, SYNE2, ADRB2, UNC50, MRFAP1L1, TMEM50A, EEF1AKMT3, C1GALT1C1

Gene set: CRCGN015_MCF10A.WT.HP_24H:E22
norethindrone 100.09 um perturbation at 24 h in MCF10A.WT.HP (Carcinogenome)
